Organism: Homo sapiens
Source: Harmonizome dataset LINCS L1000 CMAP Signatures of Differentially Expressed Genes for Small Molecules
Set type: small molecule perturbation
Association: gene-small molecule associations by differential expression of gene following small molecule perturbation
Measurement: gene expression by L1000 assay

Increased expression (128):
MBP, CFI, PLEKHB1, CCNB1IP1, MMP9, EEF1A2, H1-2, DIO2, ATXN1, GATAD1, WSB1, HOMER1, CHI3L1, FOS, CCL19, F12, SEL1L3, GFOD3P, CCR2, MYCN, TPP1, AQP1, ASMTL, ADAM12, AGT,
ARPP19, CLDN10, HHEX, MMP3, BBLN, HIPK2, CLU, EGR3, LOC100505650, AMFR, SF1, NACA, METRN, SNHG32, GUCY1B1, STC2, CTSB, IDS, FGFR4, ZNF91, AMPH, PRDX2, TMEM47, HLA-DQA1, SRSF6,
ARMCX3, RBM39, EGR1, ZNF331, CPD, TMED10, VEGFA, TRA2A, LDOC1, ATP6V1D, S100A1, G0S2, TM7SF2, KDM5A, CDC42, ZMYM2, ZC3H15, GOLGA8H, RHOBTB3, IL6R, MAN2A1, NEU1, ARHGEF2, GBP1, SPEN,
EFNB2, MEG3, SELENOP, ADGRF5, PDE8B, LAPTM4B, SOX9, FOLH1, SRRM2, MXRA7, SMARCA4, CHERP, SEZ6L2, JMJD6, MAFB, LOX, TSPAN7, TCF4, MAPT, KCNE4, TAF10, IRF9, FRZB, SMNDC1, HNRNPL,
DMTF1, RTN1, DIO1, HLA-DPA1, CAPG, CXCL9, IL1RN, LAMP2, 1060P11.3, IFI6, MXRA5, MSX1, ABCC6, SOD2, GUCY1A1, HLA-C, GNAS, LRRC41, HCP5, LYZ, RPL31, C1QTNF3, SCG5, C1R, H2BC12,
EREG, BRD2, CTSD

Decreased expression (83):
- DCN (decorin)
- EPHA3 (EPH receptor A3)
- LTF (lactotransferrin)
- TSPAN8 (tetraspanin 8)
- CDC20 (cell division cycle 20)
- MRPL18 (mitochondrial ribosomal protein L18)
- ME2 (malic enzyme 2)
- STOM (stomatin)
- CEACAM5 (CEA cell adhesion molecule 5)
- TRAPPC3 (trafficking protein particle complex subunit 3)
- SPARC (secreted protein acidic and cysteine rich)
- TOP2A (DNA topoisomerase II alpha)
- SRI (sorcin)
- DDIT4 (DNA damage inducible transcript 4)
- TST (thiosulfate sulfurtransferase)
- EFEMP1 (EGF-like fibulin extracellular matrix protein 1)
- DCK (deoxycytidine kinase)
- LDLR (low density lipoprotein receptor)
- LUM (lumican)
- PBK (PDZ binding kinase)
- TPM1 (tropomyosin 1)
- PON3 (paraoxonase 3)
- CCL2 (C-C motif chemokine ligand 2)
- PCNA (proliferating cell nuclear antigen)
- HOXB7 (homeobox B7)
- LSM6 (LSM6 homolog, U6 small nuclear RNA and mRNA degradation associated)
- CEACAM6 (CEA cell adhesion molecule 6)
- TXNRD1 (thioredoxin reductase 1)
- CRYBG1 (crystallin beta-gamma domain containing 1)
- PSMG1 (proteasome assembly chaperone 1)
- JADE2 (jade family PHD finger 2)
- TBC1D4 (TBC1 domain family member 4)
- MALL (mal, T cell differentiation protein like)
- GLRX (glutaredoxin)
- CEACAM7 (CEA cell adhesion molecule 7)
- HSPA1A (heat shock protein family A (Hsp70) member 1A)
- KRT81 (keratin 81)
- NMI (N-myc and STAT interactor)
- BASP1 (brain abundant membrane attached signal protein 1)
- MARCKS (myristoylated alanine rich protein kinase C substrate)
- TAGLN2 (transgelin 2)
- ATP1B1 (ATPase Na+/K+ transporting subunit beta 1)
- UGT2B17 (UDP glucuronosyltransferase family 2 member B17)
- NT5E (5'-nucleotidase ecto)
- VCAN (versican)
- CEACAM1 (CEA cell adhesion molecule 1)
- PLS1 (plastin 1)
- RGS2 (regulator of G protein signaling 2)
- TMEM100 (transmembrane protein 100)
- GABRP (gamma-aminobutyric acid type A receptor subunit pi)
- KLF4 (KLF transcription factor 4)
- ARPC5 (actin related protein 2/3 complex subunit 5)
- ETS2 (ETS proto-oncogene 2, transcription factor)
- IGF2BP3 (insulin like growth factor 2 mRNA binding protein 3)
- MAT2B (methionine adenosyltransferase 2 non-catalytic beta subunit)
- DUSP14 (dual specificity phosphatase 14)
- G3BP1 (G3BP stress granule assembly factor 1)
- MTUS1 (microtubule associated scaffold protein 1)
- RAD23B (RAD23 nucleotide excision repair protein B)
- BLVRA (biliverdin reductase A)
- MAGEA3 (MAGE family member A3)
- SFRP1 (secreted frizzled related protein 1)
- PTGER2 (prostaglandin E receptor 2)
- SOX4 (SRY-box transcription factor 4)
- ITGA6 (integrin subunit alpha 6)
- CCT7 (chaperonin containing TCP1 subunit 7)
- DLD (dihydrolipoamide dehydrogenase)
- CD24 (CD24 molecule)
- TUBA1A (tubulin alpha 1a)
- ACSL3 (acyl-CoA synthetase long chain family member 3)
- AKR1B10 (aldo-keto reductase family 1 member B10)
- LBR (lamin B receptor)
- S100A7 (S100 calcium binding protein A7)
- SRPX (sushi repeat containing protein X-linked)
- ATP1B3 (ATPase Na+/K+ transporting subunit beta 3)
- RCC1 (regulator of chromosome condensation 1)
- CCNB2 (cyclin B2)
- SLC16A3 (solute carrier family 16 member 3)
- HEATR1 (HEAT repeat containing 1)
- SEMA3C (semaphorin 3C)
- SERPINA3 (serpin family A member 3)
- DKK1 (dickkopf Wnt signaling pathway inhibitor 1)
- IER3 (immediate early response 3)

Set: BRD-K53417444_OTSSP167_HCC515_24_h_0.04_um
